PSMA7
Homo sapiens, Harmonizome dataset CM4AI KOLF21J CRISPRi Gene Perturbation Atlas

proteasome (prosome, macropain) subunit, alpha type, 7. The 26S proteasome is a multicatalytic proteinase complex with a highly ordered structure composed of 2 complexes, a 20S core and a 19S regulator. The 20S core is composed of 4 rings of 28 non-identical subunits; 2 rings are composed of 7 alpha subunits and 2 rings are composed of 7 beta subunits. Proteasomes are distributed throughout eukaryotic cells at a high concentration and cleave peptides in an ATP/ubiquitin-dependent process in a non-lysosomal pathway. This gene encodes a member of the peptidase T1A family that functions as a 20S core alpha subunit. The encoded protein interacts with the hepatitis B virus X protein and plays a role in regulating hepatitis C virus internal ribosome entry site (IRES) activity, an activity essential for viral replication. The encoded protein also plays a role in the cellular stress response by regulating hypoxia-inducible factor-1alpha. A pseudogene of this gene is located on the long arm of chromosome 9. [provided by RefSeq, Jul 2012] (NCBI Entrez Gene Database, 5688)

Set type: gene perturbation
Association: gene-gene perturbation associations by differential expression of gene A following perturbation of gene B
Measurement: gene expression by RNA-seq

Increased expression (323):
ADCK5 ADRA1D BIRC3 TSC22D4 DNAH7 SHROOM1 COMMD8 FAM194C ANO3 AOAH TPT1 ARHGEF16 TCF24 KCNJ2 PLSCR2 ATP6V0A4 EBF4 FER1L6 PCDHB5 MAGIX MRPL53 ACTL8 NR1I2 ACP2 MOK
PCDHAC1 CPN1 BRME1 CCDC163 NPB SHF MADCAM1 C20orf204 RASSF5 ITGA4 RSPH9 ZNF774 PLA2G7 PDIA6 HES7 DUSP10 PSTK SUV39H1 LIX1L CYB561D1 C5orf63 THSD1 PTX3 RAC2 CD1D
JUNB RMI1 RSPH6A DHX58 NCMAP SLC26A3 LYPD6B TINCR ACCS LGR6 SFTPD COPZ1 TPSD1 AGFG2 PCGF1 C1orf146 MS4A15 MAGED1 MAGED4 SLC9C2 VAMP1 SIRT2 IL17RE AIFM3 B3GNT9
TMEM198 GNRH1 SULT1A3 EML5 LBP CIITA TNFSF10 NEUROG3 SPMIP2 CAPN9 SLC2A1 CYP2C8 ANO1 NBPF10 TMEM190 SMTNL2 OR2A5 LMTK1 SPATC1 ZNF705D MROH5 HCFC2 FKBP6 AVPR1A RPL10L
LINC02268 SYT15B C1orf202 C10orf143 H4C11 LY6L ACP4 DEFB131B TMEM121B LRATD1 PLPPR4 ACAP3 ERVW-1 RBM44 SLC12A1 ADGRB1 TBX22 USH1G SLC22A10 GUCA1B KLHL32 NTRK2 COL7A1 LDHD CRYAB
NYAP2 DNAJC5G SLC5A2 AKAP14 RNPEPL1 DPF3 C1orf216 PRR19 PDE1B OR2A12 SCRT1 MSX1 CBLN2 ACTA1 TRIM69 TFPI ACHE IZUMO4 EFHB KLF15 ZNF491 LOC105378220 DACT1 TRIM55 SNX31
COX6A2 APBB3 BAHCC1 P2RY11 COX7B2 STAT5A LYL1 PCDH17 THBD SLC45A1 SIAH3 CALHM1 IL20RA KRT7 APLNR IGFBP3 SHOX2 ERICH5 DNAH10 NLRC3 ACCSL RSPH10B2 S100A10 C11orf96 HOGA1
ZNF628 SNCB FBXO48 NCR1 FLRT3 TRIM7 C3orf62 TSPAN16 GPR150 PLA2G2C ALOX12B SYT3 TEX22 SLC17A1 EVI2A CCDC170 B9D2 SVOPL DCDC2B MLIP EGR2 MUC4 PRR35 EPHA8 CFD
AMH THEMIS2 KIFC2 STRA6 INPP1 KLHDC8A OR52N2 MBOAT4 SYTL3 IFI16 NLRP6 NLRP3 TMIGD3 DKK2 AZIN2 ZBBX MAPK11 MAPK15 ACKR2 ARMCX6 SDSL ADAM28 DGAT2 DDX51 TTC36
CD86 C17orf78 TMX3 GCSAML PDGFRA NUMB DHRS2 MCMBP SLC10A4 CYP4A22 MPZL2 JMJD7 ARHGEF25 ITIH2 DCAF12L2 TTBK1 OR9Q1 PRSS22 PODN FLT4 FCN3 SERPIND1 IFITM1 GRHL1 DUSP13B
ACSS3 CLMP RUSC2 ATP5MC1 KAT6A HSD17B10 RPS13 PPP3R1 TMEM181 UBA3 POLG RMDN1 AIM2 MTSS1 N4BP2L1 FMO5 LCA5 KBTBD4 PPWD1 VAV3 ID3 TSPAN12 LONRF1 PM20D2 MRPL10
JOSD1 BRINP1 ARAP3 NT5DC1 TMEM223 NMNAT3 MBNL3 CCND2 DPY19L1 STOM MT1E C1D SNRPD1 ZNF124 REPS1 SLC25A15 TRPS1 ERBB3 MRPS18B BEX3 DHRS4L2 SPG7 DSTN RPS5 GSTP1
MTMR10 SYNE4 TBC1D32 TTLL3 SLC2A3 CHM TMEM108 RPL30 PSIP1 IGSF9B CCDC107 NIPA2 SLC43A3 PRSS48 ADH5 ICE1 SLMAP MOXD1 TARS3 CLDN4 EXOSC5 ZNF707 ENDOV

Decreased expression (197):
B3GAT2 PTP4A3 BET1L CLK1 ELMO2 TCEAL5 GALR1 NPRL2 IL17RA C14orf39 PRH1-TAS2R14 TMEM143 ACBD7 NEK8 TSPAN15 CFAP161 IFIT1 PLPPR5 CALCOCO1 CRACR2A SMAD4 NRARP COG3 GMNN BCAS4
NKD1 AIP WWC3 CISD1 PTCHD4 PRAG1 ZBTB38 RGL3 ACTR10 LRRTM4 N4BP2 COCH SNX18 MYCBPAP C1orf226 CNTROB LSM14A MTMR6 DESI2 PATL1 CIPC RNASEH2A UTP25 RXYLT1 CHIC2
ARF1 ESYT2 REDIC1 ASAP2 FKRP D2HGDH B3GNT7 NOTCH2NLC FBLN2 ANKRD23 CXCL17 ZSCAN22 ZNF607 CILP2 C6orf62 TRAPPC14 CLBA1 ABI3BP FHIP1B H2BC18 RPS15 DNAI1 USP2 SPRY3 IRAK2
BMI1 ZNF773 MAP3K6 ARMC3 RABL2A RPL13A WDR81 TFF3 KCNMB3 MYCT1 DNAJC30 SLC5A11 FAM86B1 TTC6 KRT17 HSD17B1 RGPD5 ZNF624 PRIMA1 PDGFD EIF3C CLPSL1 KCNJ14 MPZL3 PHYHIP
MST1 TUBA8 FZD8 ALAD LRRC45 STBD1 SCARF2 RUMY1 DCHS2 CPXM1 VIPR1 PLCE1 ZNF619 ZNF513 GLB1L2 ARL9 AMACR ZNF577 PKNOX1 GAA MAP2K3 POLR2A NRSN2 H3C1 KDM4D
BTG2 ZNF653 LTBP3 FOXRED2 CFAP91 CKMT2 GGT1 FREM3 EML6 FAM114A2 DNAJC27 OPRD1 PHF20 PTPRK DYNC2LI1 MPI RECQL4 PRMT2IP GRIPAP1 PLCD1 DYNLT2B NUP62 TM9SF2 INAVA HJURP
GJA1 GPC5 PLEKHA8 ZNF69 SALL2 ZNG1A TPM4 MYO1F ADM ZNF440 PIGM NNAT SORCS2 TOP2B PGM2 PYROXD1 CLASP2 SLC23A2 SRRM2 ZDHHC6 TTC32 ASTN2 JAK3 PRMT9 IQGAP1
SLC4A7 TOR1AIP2 PCBP2 ARID4B RTN4R ITIH5 DONSON ZFP36L1 LRAT WARS2 SH3BGRL ATP5MJ C2orf69 ZRSR2 ZDHHC8 JAK2 SUPT5H PATZ1 PIR ST6GALNAC6 ZNF326 TMEM200A
